propranolol-5358
Homo sapiens, Harmonizome dataset CMAP Signatures of Differentially Expressed Genes for Small Molecules

Set type: small molecule perturbation
Association: gene-small molecule associations by differential expression of gene following small molecule perturbation
Measurement: gene expression by microarray

Increased expression (97):
ABCC10 ADCY1 AGPAT2 AHI1 ALPK1 AP2A2 ARHGDIB ARL2BP ATP2A3 B3GNT3 BAZ1B CACNB3 CASP9 CCDC93 CDKL3 CHKB CHST12 CIC COPZ2 DST DUSP8 ELOVL5 FLJ11292 FRMD4A FST
FZR1 GADD45G GDPD5 GRK5 HDLBP HERC6 HPS1 ICAM1 IFI6 JADE2 KANSL1L KCNMA1 KRT31 KSR1 LIG3 LRRC37BP1 MARK4 MAST4 METTL25B MLLT10 MMP25 MUC1 MXD4 NIPAL2 OAS3
ORAI3 OSMR P3H1 PBXIP1 PLXND1 POM121L2 PPM1F PPP2R2B PPP3R1 PPP4R4 PRKACG RBFOX1 ROCK2 RPL10L RUSF1 SH3GLB1 SLC44A1 SLC9A1 SLIT2 SMAD3 SMARCA4 SOCS1 SOX4 SPOCK2 SPPL2B
SPRR1B SPSB1 SREBF2 SS18 SUZ12P1 SVIL SYNJ2 TAF13 TCF3 TFAP4 TLE4 TOP3B TRPV1 TTC9 UTP25 VPS53 XRCC4 ZFHX4 ZNF205 ZNF589 ZNF609 ZNF783

Decreased expression (99):
- ABCC6 (ATP binding cassette subfamily C member 6)
- ABITRAM (actin binding transcription modulator)
- ACADSB (acyl-CoA dehydrogenase short/branched chain)
- ACTR3B (actin related protein 3B)
- ADAM15 (ADAM metallopeptidase domain 15)
- ADPRM (ADP-ribose/CDP-alcohol diphosphatase, manganese dependent)
- AIDA (axin interactor, dorsalization associated)
- ANKS1A (ankyrin repeat and sterile alpha motif domain containing 1A)
- AZI2 (5-azacytidine induced 2)
- BBS7 (Bardet-Biedl syndrome 7)
- BCL11B (BCL11 transcription factor B)
- CCDC92 (coiled-coil domain containing 92)
- CDK20 (cyclin dependent kinase 20)
- CEP72 (centrosomal protein 72)
- CLDN15 (claudin 15)
- CLUHP3 (CLUH pseudogene 3)
- CPOX (coproporphyrinogen oxidase)
- CRABP1 (cellular retinoic acid binding protein 1)
- CUEDC1 (CUE domain containing 1)
- DENND1A (DENN domain containing 1A)
- DNAJB14 (DnaJ heat shock protein family (Hsp40) member B14)
- DTWD1 (DTW motif tRNA-uridine aminocarboxypropyltransferase 1)
- EFHD2 (EF-hand domain family member D2)
- F8 (coagulation factor VIII)
- FABP5 (fatty acid binding protein 5)
- FAM193B (family with sequence similarity 193 member B)
- FHIP2B (FHF complex subunit HOOK interacting protein 2B)
- FMO4 (flavin containing dimethylaniline monoxygenase 4)
- GATB (glutamyl-tRNA amidotransferase subunit B)
- GMCL1 (germ cell-less 1, spermatogenesis associated)
- GNL3LP1 (G protein nucleolar 3 like pseudogene 1)
- GPRASP1 (G protein-coupled receptor associated sorting protein 1)
- GTF2H3 (general transcription factor IIH subunit 3)
- GTF2I (general transcription factor IIi)
- GUSBP3 (GUSB pseudogene 3)
- H2BC4 (H2B clustered histone 4)
- HEATR3 (HEAT repeat containing 3)
- HSD17B1 (hydroxysteroid 17-beta dehydrogenase 1)
- ID1 (inhibitor of DNA binding 1)
- ITGA2 (integrin subunit alpha 2)
- LIAS (lipoic acid synthetase)
- LINC00339 (long independently transcribed non-coding RNA 339)
- LOC390998
- LOC730101 (uncharacterized LOC730101)
- MBTPS2 (membrane bound transcription factor peptidase, site 2)
- MIS12 (MIS12 kinetochore complex component)
- MPI (mannose phosphate isomerase)
- MRPL44 (mitochondrial ribosomal protein L44)
- MTHFSD (methenyltetrahydrofolate synthetase domain containing)
- MXD3 (MAX dimerization protein 3)
- MYL5 (myosin light chain 5)
- NDE1 (nudE neurodevelopment protein 1)
- NDUFAF7 (NADH:ubiquinone oxidoreductase complex assembly factor 7)
- NPM3 (nucleophosmin/nucleoplasmin 3)
- OGFRL1 (opioid growth factor receptor like 1)
- PLD3 (phospholipase D family member 3)
- PMVK (phosphomevalonate kinase)
- POLR3F (RNA polymerase III subunit F)
- PROS1 (protein S)
- PSPC1 (paraspeckle component 1)
- PTBP2 (polypyrimidine tract binding protein 2)
- PTK6 (protein tyrosine kinase 6)
- PTTG3P (pituitary tumor-transforming 3, pseudogene)
- RHBDF2 (rhomboid 5 homolog 2)
- RINT1 (RAD50 interactor 1)
- RNF121 (ring finger protein 121)
- ROBO1 (roundabout guidance receptor 1)
- RPUSD2 (RNA pseudouridine synthase domain containing 2)
- RTL8A (retrotransposon Gag like 8A)
- SEMA4A (semaphorin 4A)
- SLC22A4 (solute carrier family 22 member 4)
- SLC25A40 (solute carrier family 25 member 40)
- SLC39A1 (solute carrier family 39 member 1)
- SMA4
- SMPD2 (sphingomyelin phosphodiesterase 2)
- SOAT1 (sterol O-acyltransferase 1)
- SPRYD7 (SPRY domain containing 7)
- SYTL2 (synaptotagmin like 2)
- TANC2 (tetratricopeptide repeat, ankyrin repeat and coiled-coil containing 2)
- TCEAL1 (transcription elongation factor A like 1)
- THBS3 (thrombospondin 3)
- TK1 (thymidine kinase 1)
- TMEM38B (transmembrane protein 38B)
- TMEM39B (transmembrane protein 39B)
- TRIT1 (tRNA isopentenyltransferase 1)
- TRMT13 (tRNA methyltransferase 13)
- TRMU (tRNA mitochondrial 2-thiouridylase)
- WARS2 (tryptophanyl tRNA synthetase 2, mitochondrial)
- YARS2 (tyrosyl-tRNA synthetase 2)
- ZDHHC6 (zDHHC palmitoyltransferase 6)
- ZFAND3 (zinc finger AN1-type containing 3)
- ZFP69B (ZFP69 zinc finger protein B)
- ZMYM3 (zinc finger MYM-type containing 3)
- ZNF226 (zinc finger protein 226)
- ZNF273 (zinc finger protein 273)
- ZNF557 (zinc finger protein 557)
- ZNF573 (zinc finger protein 573)
- ZNF675 (zinc finger protein 675)
- ZNF7 (zinc finger protein 7)
